Organism: Homo sapiens
Source: Enrichr library L1000 Kinase and GPCR Perturbations
Set type: genes differentially expressed after knockdown, knockout, mutation or overexpression of the named gene
Resource: https://clue.io/

Up-regulated or higher (300):
CRYBB1 ZNF174 TEC OSGIN2 ZNF562 DKKL1 GOLGA8G IQCH CCDC82 ADAM30 ADGRD2 ADGRV1 ZNF701 SMIM8 FAM20B WNT2B LOC647070 SLC35F5 SMC1A POFUT2 UBE3A IQSEC3 KCNA1 ACOX1 RUNX2
ASCL3 C1orf159 ZNF8 NFS1 SH3PXD2A ATXN7L1 CDH20 HNF4A SIRT4 NAA35 FN3K MAPKAPK5-AS1 ZNF3 SIRT5 RFXANK MIP FSCN2 CD28 DGCR8 ST8SIA4 PRPF31 SACK1E INE1 FXN GRIK3
NR1I2 RPL18 ATXN2L LATS1 KNL1 CFAP68 ACVR1B TTC21B PDE11A DHX34 MIEF1 NXPH3 PPP2R2B HS2ST1 RUNX1 RNF208 TBC1D31 GPR135 FOXL1 PHF14 OSBP2 FEM1B KRT83 GIPR PSKH1
PDE7B ZNF695 PDE1B GRIA1 CORO7 MAML3 NR2E3 SERPINA3 PDIA2 ATP11A IGH RAVER2 CCDC40 TKFC KIR2DS4 CEACAM6 TRPM3 TOR1A ACSL6 N4BP2L2-IT2 HHLA2 ROS1 FOXP3 UBIAD1 MCFD2
MRPS12 SEC14L3 USP14 RARS2 TAOK2 NDUFAF5 MRPL46 RASGRF1 TMPRSS5 PURG ERMAP FASLG NEU3 MPIG6B SCAND2P ZNF614 GLP2R MTO1 ARHGAP6 ASB8 LRRC3 TAGLN FYN CD6 RND3
PCDHGA9 SARDH MAU2 NEU2 PACRG LFNG SPRY4 ABHD8 H1-1 NLGN3 SKIL H4C7 BMP8A DDX28 BCL2 SP4 CERNA1 CLPX NEUROG3 AP3S2 PRLR NR2F6 CACNA1C ZKSCAN8 ZMYM1
CDX2 XIST TMEM94 PXDN EHBP1 SCN10A DTNA SBNO1 ZNF764 PDCD1 KCNC2 CLCN6 SLC6A9 CHML FAM120C FCGR1A IKZF3 CDV3 H4C2 SUPT7L SCRN3 SIGLEC8 BTN2A3P CARD14 TRMT44
MYH14 TMEM208 EXOC7 CTAGE11P CA5B CHRNA4 ADRA2C PIN4 PRDM2 TREM1 MPL MC1R WSCD1 TBC1D17 MRM1 NPRL3 GPSM3 NR5A1 KIT TMLHE LINC03124 SEC14L4 ZNF609 DOC2A LOC100129250
URB1 LY6G5C CADPS SLC24A1 JAK3 VPS50 ZXDB CLCN2 DTNB TBCE FLJ20712 ECEL1 FBXO22 DHRS12 C1orf50 SLC38A3 SZT2 SLC38A12 VPS33B PRSS53 RBM34 WNT1 CD33 RO60 DRP2
AKAP6 ACOT11 CKLF ELK4 KDM4A ZNF639 SLC12A6 OTUD4 CST8 VPS9D1 E2F3 FOXJ1 AHCTF1 LOC100506469 MED14 PHF21A SETD2 TLR6 OR11A1 AIPL1 FBXW4P1 ADAMTSL2 TTC13 GUCA1A PRKCQ
RFPL1 PCDHB8 SMNDC1 OSBPL7 SNHG20 TEKT2 H4C5 STEEP1 OPRD1 RAP1GAP VPS13B C19orf73 CSNK1D MYO7B NPFF ZHX3 MC3R ASH1L PBX2 ZNF510 FBXO46 ZNF787 CES1 MOGAT2 OPA1
H2BC15 TIMM8A MCF2L-AS1 PLCB2 CIITA ZNF480 PRRG2 TRIP11 BAZ2A PGS1 SAXO6 ZNF234 SPAST SEMA7A CADM4 ZNF671 SEMG2 PNMA3 GDF11 ZER1 KPTN ZNF132 KDM8 ZBTB40 METTL16

Down-regulated or lower (300):
DTX2P1-UPK3BP1-PMS2P11, H6PD, ZNF324, PNPLA2, H2BC11, UCP3, CFL1, MOSPD3, IFNA17, ATG10, UTY, SLC25A40, SLCO1A2, ELP6, CCN1, ATG12, PHAF1, PTCD1, IFNA5, PBOV1, CASR, CFAP70, TAAR3P, SHMT1, RPS29,
FOXE3, CDKL5, GLP1R, STX11, SUGP1, LIMK1, LOC100287483, ASCL2, BLMH, SHBG, CLTA, LOC100130331, P3H3, DMC1, GALR3, INCENP, FGF22, HCRTR2, HTR5A, PRIM1, IFNA6, LENEP, SGF29, CNGB3, EYA3,
KRT84, ARSD, FANCA, NAGLU, ARR3, BCAP29, INTS1, CGGBP1, KRT32, IL19, DELEC1, SH2D3C, AMELY, OR10H1, TBX6, RAB2A, DENND6B, CLEC1A, CAMKK2, FBXO40, MTA2, FAABTP, SDF4, POLE, FAM149B1,
MYEF2, TAS2R7, SLC22A14, FGF6, OR7E24, TMEM238L, TFDP3, CCR4, POP7, KCNK13, COLQ, PWP1, TNIP3, LOXL3, SGK2, DRD3, HDAC6, RABGGTA, F2RL3, VIM, TRIM46, MAPK1IP1L, TSSK2, SNX2, CHRD,
SLC5A4, SLC12A4, ALG12, CHAF1B, SRRT, HPRT1, YY2, MT4, PISD, NCAPH2, HOXA3, FAM66D, VWA7, NPAP1, PPP2R5D, TNK1, KANK3, TNFRSF9, ERP44, WRAP53, PTH, IL17RC, SLC45A2, COPS3, RGS11,
DLX6, GSN-AS1, RHO, MCM3, IFNA7, SART1, CD80, RDH8, TIMELESS, CBL, DOP1B, OR2S2, MCM7, DCAF4, KRTAP5-8, LDB3, KRTAP2-4, PHLDB1, CSDE1, CHAT, INTS11, ADAM20, SLC15A1, EDN2, RPS15,
RPP14, APAF1, NUDCD3, CDT1, NAP1L1, OPRL1, RTEL1, DNAH2, GHSR, NAG18, GABRG3, FBXO24, ZNF408, NCLN, SIRT6, CHRNB3, MAP2K2, SGSM3, DCLK2, SRC, MYO1C, HNF1A, NCAPG2, ZNF197, GAS8-AS1,
RNF185, IRS4, TPI1, STMN3, MMP25, VAC14, CASP2, MBL1P, IFNA14, CLASP2, CRHR2, NUP205, NUDT7, RPS3, ZNF287, ADAM3A, QRICH1, ZNF507, NEURL1, KSR1, AMBN, SRSF1, RAD51, PSMC4, TBXA2R,
SCN1B, SPART, LTBP4, CALCR, PGRMC1, FAS, ELAC1, GPR173, EN2, GRIN2C, ARNT, MAST2, SNX29, RANBP17, COPA, ARF5, TES, NIN, RACK1, LLGL1, PSMD6, KCNIP2, RPL23AP53, GPATCH4, TNS4,
OR1F1, LRRC1, CASC3, CACNA2D1, GRM4, TUBGCP2, COPS6, SSTR4, BTF3, LOC100130741, PRAMEF12, GUCY1B2, ULBP2, SLC30A5, MRPL48, TRIM33, ANKS1B, ZKSCAN1, SRPK2, RNH1, CYB5R4, CDX4, ZIC4, CCNB1, PLA2G2E,
RBBP5, ABCC8, RXFP3, GRM8, PRY, FOXD2, RPS6KA6, CENPO, BLVRA, KLHL22, PDLIM7, XRCC6, DPYSL4, CRK, IL4, XKR8, ZNF79, LOC100131298, MADD, ANKRD40, SIPA1, PLK4, H1-6, HFE, EHMT1,
HTR1A, MTMR14, FZR1, YJU2, URGCP, USP49, SPACA1, KCNH6, IGHG1, LRTM1, PPARD, OR51E2, SSX3, LINC00474, ADAM5, GNG13, IGHA1, BMP3, G6PC2, OR7C1, RPS6, PCDHB17P, CPLANE2, ADAMTS13, GJB4

Gene set: P2RY2 knockdown 96h HA1E
